Organism: Mus musculus
Source: BioGRID ORCS
Library: GECKO v2 (mouse) (CRISPRn, knockout, Cas9)
Format: Pool, phenotype screen
Genes scored: 19983
Analysis: Delta Z scores
Study: Hoshino A (2019), PMID 31618756

Hits (2684):
Atf7ip, Dhx36, Daxx, Hira, Trim24, Fcgr1, Sgf29, Pelo, Tada2b, Or5p66, Limk2, Dcun1d5, Noc2l, C1d, Prmt6, Sumo2, Yeats4, Morc3, Ankrd17, Fmo4, Trpm4, Trim33, Chd3, Jarid2, Dynll1,
Cep43, Tada1, Haus2, Zfp445, Ccdc150, Lrp6, Rbbp4, Senp3, Celsr2, Vmn2r116, Zfp937, Usp30, Pias1, Hmox1, Actn4, Pramel12, Ubr5, Nudt18, Lsg1, Tada3, Mib1, Chaf1a, Ehbp1l1, Dusp10, Ssrp1,
Chit1, Cabin1, Or4c3d, 1700009N14Rik, Vmn2r80, Oxtr, Fam25a, Xrcc1, Or5w8, Pcgf3, Elavl1, Agmo, Cybb, Eml5, Cldn10, Alas2, Urgcp, Prdx2, Cd101, Vsig2, 9230112D13Rik, Ciao3, Twnk, Ctla2a, Aopep,
Rufy4, Keap1, Efna3, Megf10, Crp, Bzw1, Slc8a2, Taf4, Sgce, Mff, Irs3, Prl3c1, Olig3, Eed, Spry4, Carmil1, Uxt, Klhl31, Ammecr1, Syvn1, Ccl20, Map1a, Nub1, Chn1, Xcl1,
Cfb, Vmn1r192, Dok6, Socs3, Cacng8, Ampd1, Tmt1a, Cyp2r1, Or51a6, Heatr3, Lrrc15, Rpl35a, Pla2g4d, Tmem135, Tex21, Gprc5a, Kif2b, Lcn2, Exoc3l, Mybl2, Znrf3, Exosc9, Fam171a1, Nop9, Ube4b,
St3gal3, Or1f12, Havcr1, Thsd7b, Kctd3, Cldn24, Smarcal1, Tmcc1, Poldip2, Or4b1d, Zcchc18, Mogs, Csnk2b, Arf3, Ttl, Pyroxd1, Clic5, Trip12, Grid1, Tmed10, Mfn2, Brix1, Cnksr1, Scn4a, Shisal2a,
Arl14ep, Vmn1r38, Plg, Prr14l, Col4a4, Bbip1, Tas2r103, Set, Epg5, Zfp746, Slc2a7, Gpr31b, Pigo, Supt20, Aagab, Mlxipl, Ccdc97, Cga, Amz2, Ide, Slc3a2, Lemd1, Fam217a, Dmac2, Ttc9,
Samt2, Rassf2, Mphosph10, Larp1, Mon2, Prrg4, Ccdc15, Armc5, Cdc20, En2, Prim1, Tra2a, Rfxap, Gjb2, Tbc1d4, Cntn4, Nfkbil1, Ap2a2, Saxo6, Cypt15-ps, Cimip2c, Cdk4, Plcl2, Tbx18, D130043K22Rik,
Vmn2r123, Itga2b, Dll1, Tsen54, Fbln2, Aen, Mif4gd, Tspan32, Ucp1, Rnf114, Mapkapk2, Stoml3, Ptprk, Mtf1, M1ap, Pak5, Ttc39b, Stk3, Dis3, Lrrtm4, Wdr27, Stra8, Or6c8, Rsl1d1, Mgarp,
Flot1, Ankrd49, Selenop, Nudt14, Gna14, Sntg2, Slc60a2c, Mup20, Rbm12b2, Arhgap26, Mme, Atg4d, Klk1b11, Sh2d4b, Mta1, Slc26a5, Prdx5, Thumpd2, Hrob, Adnp2, Cd3g, Edf1, Clec4f, Tbx21, Atp6v0a2,
Rhobtb1, Pgpep1, Cdyl, Notch2, Slc2a5, Ppp3ca, 9930111J21Rik2, Prh1, Acvrl1, Pced1b, Ube2z, Vrtn, Or8b35, A630073D07Rik, Wdfy4, Tex10, Rtcb, Nefl, Hectd2, Klhl17, 1700011L22Rik, Pacsin3, Slc2a4, Cyp2a22, Them7,
Ccnyl1, Mageh1, H3c6, Slfn4, Tldc2, Polr2m, Slc47a2, Galnt18, Zfp616, Or10p22, Mug1, Nav2, Gdf1, Rilp, Aurkb, Slc12a9, Eeig2, Mxd3, Rdh12, Bicdl1, Fam32a, H1f10, Atp1a1, Zmym3, Aspn,
Lrrc3b, Cdk14, Usp19, Vps35, Erich6b, C2cd4a, Camta1, Prkd1, Slc39a5, Tyms, Eif4e, Or4q3, Pelp1, Fbxl20, Impdh1, Tekt4, Spag4, Ston1, 6820408C15Rik, Tmed11, Ints10, Fgd1, Ube2w, Gabrb2, Capns2,
Ankrd50, Lrrc18, Mier2, Msh4, Irak1, Tmem233, Hexim1, Trpv6, Abcd2, Cenpo, Ccdc42, Setd7, Actc1, Nedd8, Dmrta2, H3c10, Tm4sf4, Zbtb9, Pdzrn4, Zfp334, Krt82, Fbxo9, Icosl, Rad52, Hccs,
Rdx, Ucp3, Fn3krp, Ccr8, Cts3, Psmg2, Taf5l, Vmn1r203, Vmn1r-ps103, Leprot, Art3, Tbl3, 1700008O03Rik, Nifk, Ankrd53, Sp110, Alox12, Mterf3, Ush1c, Rnf223, Gulo, Txnl4b, Smc3, Cbx2, Galc,
H2az1, Slc35f5, Pnisr, Rnf121, Hycc1, Wdr37, Nbas, Asb14, Cyp2c29, Pgrmc1, Klrc2, Vamp1, Zmym4, Krt32, Slc12a4, Emc9, Gnat2, Tmem167b, Or2y1d, Golga5, Rbm19, Fam20c, C1qtnf6, Ubr3, Prepl,
Zc3h7b, Il21r, Lca5l, Ccdc91, Mas1, Lefty2, Poldip3, Slc7a11, Wnt7a, 42261, Smc2, Setdb1, Map3k6, Zfp14, Prss3b, Esrrg, Tex22, Polk, Fzd1, Odad4, Slc6a4, Spdef, B3gnt8, Galns, Scnn1b,
Zswim9, Pole, Rapgef5, Slc22a5, Pgm2, Zfp750, Calm5, Eif1a, Txk, Smad7, Cd2bp2, Ppp2r3c, Med12l, Atp1b2, Fn1, Atp1b3, Rnf126, Vmn1r169, Cenpc1, Rfxank, Pwp2, Rbbp8nl, Ppm1e, Castor2, Rnpep,
Tmt1b, Syap1, Mmut, Akap11, Il15ra, Pik3cg, Serpinb13, Gzmm, Cyth2, Trim11, Washc1, Gsdmc3, Mrps30, Paox, Zbtb25, Nynrin, Gstz1, Maneal, Pabpc4, Kcna10, Chtf18, Fbxo43, Epn1, Cd300c, Clmb,
Eif4h, Ubtf, Orc5, Zfp954, Zfp366, Cabyr, BC031181, Zfp428, Dema1, Rpl36al, Sdc1, Itga7, Vapa, Cep112, Magoh, Kremen1, Katnip, Dram1, Xpo6, Dnajb14, Capn12, Panx2, Qpct, Or4c15, Jade1,
Cnih4, 5730507C01Rik, Fam117a, Cdc42bpb, Slitrk3, Uts2, Emid1, Ehbp1, Slamf1, Pa2g4, Ephb3, Cetn3, Jam2, Sema3f, Slc17a8, Matn3, Epha1, Zfyve19, Brsk2, Dcaf17, Clca1, Cr1l, Scgn, Hrh3, Ube2l6,
Eif4a3, Trat1, Kif1c, Ccdc149, Asph, Hoxb1, Ccdc191, Trpv5, Abca17, Gngt2, Gyg1, Lin28a, Ott, Plagl2, Dgkz, Usp22, Vmn1r205, Apip, Kdm4d, Krt26, C6, Ostn, Ttf1, Pabpc1, Gja8,
Zmiz1, Vmn2r98, Zdhhc21, Lmod2, Cd5, Mgmt, Il5ra, Nt5dc3, Ppie, Vmn2r118, Cfap97, Mmp8, Mrpl48, Syt11, Lipc, Fkbp3, Gpm6b, Pir, Ezh1, Gdi1, Sybu, Eif2b5, Ppic, Ahsa1, Mtx3,
Bcl7b, Rdh14, Lgals8, Il4i1b, Il4i1, Dzip3, Btg4, Tbx19, LOC666331, Ppm1g, Zswim3, Cd93, Tmed9, Esrrb, Mlana, Cadps2, Glrx, Med1, Ina, Rbp7, Timm21, Nol12, Chn2, Vmn1r188, Rbm46,
Usp49, Spag17, Serinc3, Cartpt, Tas2r115, Slc39a11, Tmx2, Tars3, Pign, Adcyap1, Notch3, Npr3, Spata2, Mrpl47, Or14c41, Bcl2l1, Magea14, Ccn1, Defb38, Mgme1, Igf1r, Tomm34, Pou5f1, Qsox1, Bub1,
Tmem39b, Cnot1, Acsm4, Tox3, Hmgxb3, Sh3bp1, Adpgk, Sugct, Ldhb, Mthfd1, Adat3, Or5af2, Rgr, Or52r1b, Ttll6, Vmn1r174, Rpp30, Sohlh1, Rem1, Cep295nl, Prss29, Eef1a2, Ankrd16, Mrpl55, Plppr5,
Pcdhb20, Gpr176, Or2g25, Ppp3cc, Ints6l, Asf1a, Camk4, Lsm10, Nicn1, Or4a67, Mapre2, Ube2u, Hemk1, Uty, Dennd2c, Fbxl19, Zc3hav1l, Smarca2, Thra, Tomt, Ifitm7, Glul, Zfp229, Kera, Vrk1,
Bltp3a, Gpx3, Thoc6, Uba6, Dph1, Kcnab3, Blvrb, Foxc2, Sbp, Klhdc8a, Ctsl, Tmem74, Asb5, Arhgap23, Cts6, Gnat1, Mdp1, Or51l14, Mansc4, Pigs, Cep78, Surf4, Dock5, Sit1, Fam89a,
Khdrbs2, Psmd2, Or6c210, Actn1, Bpi, Pamr1, Or7g12, Slc6a1, Kdm6a, Ly75, Synj2bp, Npat, Il13, Vmn2r109, H4c12, Dolk, Ecpas, 42071, Nbdy, Grb14, BC005624, Lrrfip1, Ppp1r15b, Gse1, Sox5,
Tfap2e, Sva, Trap1, Bcat1, Arvcf, Angptl3, Prdm16, Mia2, Ccdc141, Eral1, Gpr65, Kazn, Rbis, Rnf7, Cdc42ep2, Meaf6, Rpgrip1l, Gramd4, Treml6, Tcl1b4, Or2y11, Golga1, Dok1, Rab3d, Tmem147,
Nrg3, Nos1ap, Cd2, Chfr, Fbxo28, P2ry14, Acod1, Synrg, Cacnb4, Lratd1, Rif1, Ap1g2, Scx, Anxa11, Surf1, Lrrcc1, Smg1, B3gnt9, Gpr75, Klhl8, Sirt2, Rps27rt, Or5b3, Zfp397, Eci1,
Fbxo40, Srrm2, Atp1b1, Nsmce2, Alg9, Or9g4b, Map6, Mettl6, Rnf43, Acyp1, Nrxn2, Cdh1, Mroh2a, Serpina3i, Klhl12, Lypd8, Setd4, Tnnc1, Akr1c21, Dlgap5, Mbd1, Rab40c, Tnfrsf11b, Igll1, Spta1,
Dnajb7, Defb13, H2-T13, Cage1, Rpl27, Atp5f1b, Hspa2, Jph3, Pprc1, Cd53, Zap70, Bclaf3, Alpi, Lmo4, Slc45a2, Lancl3, Cenpu, Fbxw26, Ammecr1l, Ppdpf, Ccr1, Lrrc34, Vmn1r74, Papss1, Psmb7,
Myef2, Stxbp3, Cdkn1a, Magea9, Efnb2, Ppih, Adcy2, Iars2, Slamf8, Pirb, Abraxas1, Pla2g7, Yars2, Bcam, Ces1e, Hsd17b12, Upf2, Rbm39, Skap2, Coq10b, Lmx1a, Ywhag, Nav3, Pkhd1l1, Pik3ca,
Timp3, Sfmbt2, Trem4, Lrba, Itpr3, Sp140l2, Adgrl3, Vwa5b1, Cpn2, Ehd2, Pkmyt1, Acss1, Neurog2, Top2b, Ntf5, Slc37a1, Clstn2, Ghrh, Tmem127, Pgghg, Dusp1, Ccl21b, Tpt1, Retnla, Retnlg,
Rslcan18, Eln, Fgfr1op2, Or1e16, Fam227a, Eps8, Rad1, S100a11, Cpa6, Cryz, Nkd1, Txndc9, Mcm2, Ldlrad1, Golga4, Or5b97, Il12rb1, Fam135b, Mrm1, Acvr1c, Pop1, Lzts1, Clcn7, Agpat5, Pus3,
Crebbp, Or4k41, Il11, Krtap4-6, Agbl3, Onecut1, Gatad2b, Trhr, Or10ak16, Lipt1, Sytl3, Vmn1r196, Ifne, Kdm3b, Pex1, Sfrp5, Tmem71, Hrh4, Zfp24, Gpr17, Or5aq6, Agpat2, Gtpbp3, Rpl31, Lyrm7,
Aloxe3, Mybpc2, Nckap1l, 1600014C10Rik, Fgfr2, Rasa4, Ibsp, Nrg2, Rwdd1, Tbc1d17, Ferry3, Lypla1, Cox8a, Sin3b, Rorc, Anapc11, Srsf6, Spata4, Tpd52, Zfp598, Wwp1, Apol11b, Farp2, Zpbp2, Catsperz,
Tff2, Or5p58, Or5a1, Onecut3, Plk3, Hsd3b6, Ddx52, Lman2, Negr1, Gys2, Spink2, Atp5mg, Pex5l, Slc2a6, Foxb1, Syce1, Jkamp, Mapt, Ints6, Rbm38, Slc14a2, Fbxo3, Cdipt, Or6c219, H3c7,
Mrps15, Cwc22, Vmn1r31, Chd2, Adam34, Gpx2, Otp, Or2i1, Prkag2, Dnm2, Lpgat1, Tbx2, Cdh5, Nono, Or10n1, Cacnb2, Gnai3, Fat4, Cops8, Mylk2, Calhm2, Klri2, Kcnd1, Pramel39-ps, Esp15,
Fmnl2, Or10d5j, Gbp6, Pnpla1, Psmc3, Birc6, Vmn1r231, Jrkl, Cklf, Copg1, Ywhab, Rragc, Zgpat, Desi2, Pebp1, Nap1l3, Cyp1b1, Emc2, Zfp703, Prl8a9, Amigo1, Rps27, Vti1b, Pheta2, Ppfia3,
Fn3k, Oas1c, Mtmr1, Fem1a, Togaram2, Mrpl58, Mrgprd, Slx1b, Tex36, Galr2, Or6c207, Or52e2, Pcdh15, Prm2, Ffar1, Stx16, Fndc11, Tmem260, H2ab2, Sbk2, Klk1b3, Ift80, Gad1, Zfand5, Lin28b,
Tuba4a, Ttyh2, Nfatc1, Pim1, Pou3f1, Siglece, Lims2, Syt12, Naa60, S100a8, Dip2b, Wdr82, Wdr6, Col25a1, Sfswap, Skp2, Tnfrsf18, Mlf1, Egr4, Etf1, Homer3, Cct3, Slc9a9, Nsa2, Fa2h,
Pde1a, G6pdx, Epn2, Sectm1a, Map3k3, Or5ak24, Cfdp1, 42073, Bptf, Dusp4, E2f1, Dock1, Or9k7, Epha7, Aurkaip1, Poll, Ank3, F2, Klf7, Nars1, Cebpa, Kif2c, Qars1, Dnmbp, Taf1b,
Ezr, Ifi204, Sh3bp5, Dmac1, Naa50, Omd, Dock10, Slc39a13, Smyd4, Ascl3, Mrps11, Pacc1, Tex30, Mmp3, Or8k25, Spink1, Nt5el, Vmn1r30, Zfp58, Wfdc8, Insl3, Clec7a, Vmn1r83, Dynlt1c, Dynlt1b,
Mettl15, Sdc2, Efcab10, Spata31e2, Ttc27, Cd99l2, Commd3, Tmem97, Rabl2, Pus7, Spns1, Meltf, Or5m11, Stx11, Trp53i11, Nalf1, Emilin3, Bud31, Atmin, Cldn25, Gprin1, Or8g17, Homez, Tmem39a, Cfap97d1,
Rlig1, Or7c74, Otop2, Pcdh18, Or7g22, Tmem243, Wdr31, Arhgap31, Rpl38, Sbk3, Cwc15, Ago2, Cox6a1, Zc2hc1b, Padi6, Gkn3, Ndufa1, Odr4, S100a13, Pcsk2, Atp2a3, Sly, Kif16b, Ppip5k1, Parvg,
Gsk3b, Shox2, Six5, Eif1b, Casp2, Stambp, Fbxo30, Snrpb2, Zscan26, Krt33a, Ngef, Top2a, Gstm2, Daam1, Gm2a, Lce1j, Cpsf4, Dph6, Prss21, Foxd3, Dnajc5g, Rgsl1, Lrrc38, Or6c217, Or51b6,
Polr3k, Kifap3, Il17rd, Aldh18a1, Lcn9, Btf3l4, Cpne3, Tgtp1, Stam, Tnfrsf23, Pax4, Ankrd13b, Atp5mc1, Fam114a2, Nr1d1, Hnrnpu, Nsmf, Stat5a, Bltp2, Tmem132d, Uba3, Lrp8, Zfp426, Sptan1, Tcp11l2,
Or12d2, Olfr100, Hmga1, Naa38, Oxct1, Vmn1r25, 2010106E10Rik, Espn, Tmem100, Evx1, Gstt1, Csrnp2, Sec22a, Usp17la, Tgm3, Xpo4, Pakap, Gpalpp1, Ifna12, Htr5a, Etnk2, Polr2c, Stx5a, Or56a3, Il21,
Nop58, Or10j7, Popdc2, Slc40a1, Cyth3, Inpp5e, Sdr42e1, Recql, Fgf15, Ptrh2, Tmem131l, Plk4, Etv4, Hmgn5, Kif13a, Usp26, Tmem242, Zfp882, Kdm5d, Tra2b, Rnf39, 1110038F14Rik, Tcam1, Ncapd2, Or4a27,
3110009E18Rik, Wdr77, Cd47, Khk, Mier3, Rpn2, Spag8, Cadm2, Or8u10, Nsd1, Igbp1, Ermard, Oxr1, Tulp2, Vmn2r95, Pcdhb15, Rgs19, Vmn2r10, Fam72a, Prim2, Slc30a5, Krt85, 5430421N21Rik, Jade2, Dnmt3l,
Lsm6, Rnf13, Pam16, Zhx2, Krt25, Lce3f, Lce3e, Tirap, Mea1, Or2y8, Mlph, Flnb, St6gal1, 9930111J21Rik1, Atp8b1, Tsku, Nhlrc4, Dusp19, Rad17, Map9, Zfp729b, Or9s13, Acvr1, Pts, Phactr1,
Prmt1, Rnasel, Gpatch3, Klkb1, Pcdhb4, Or10d5, Hirip3, Mrpl40, Nat8f4, Adamtsl5, Mcoln3, Fbxl8, Vmn1r33, Mrpl35, Ajap1, Otol1, Fam209, Wnt6, Etl4, AW146154, Vmn1r215, Tmem116, Dstyk, Nedd1, Farsb,
Tll1, Cdcp3, Tmod1, Eef1akmt1, Kif18b, Zfp808, Zfp60, Ccl3, H3f3b, Or6d12, Eif4e1b, Igdcc3, Tmco1, Eva1b, Rab12, Git1, Prex1, P4ha1, Vmn1r34, Hoxb5, Krtap9-1, Smg9, Abhd8, Atp6v0a1, Zfp1006,
Traf6, Elp5, Emc8, Pih1d2, Gfi1b, Aox4, Hmmr, Krt28, AI837181, Plscr4, Vmn1r94, Pigu, Klhl33, Ankib1, Or1j19, Fndc9, Or6e1, Tcl1, Pold1, Gart, Ube2d2a, Ckb, Exd2, Frs3, Atg16l1,
Kdm4b, Ythdc1, Or52n3, Tnfrsf21, Med8, Map7d1, Ccdc38, Traf5, Ppcs, Alg2, Gpha2, Psmd9, Or5p64, Or10g6, Krtap10-4, Antkmt, Bex2, Ppp1r21, Ifi35, Utp18, Mien1, Dhdh, Amigo3, Bod1, Ift25,
Lrit2, Klk1b1, Krt6b, Vmn1r232, Rhox8, Cwf19l2, Copa, Tgif1, Camkv, Dnd1, Acad11, Rnf128, Pgam1, Or2a56, Mettl18, Slc1a3, Lrcol1, Ppp1r10, Inpp5j, Rrn3, Rxfp1, Col8a1, Polr2a, Adamts15, Or1n2,
Klk1b26, Egfbp2, Polr3h, Ccdc179, Wasf3, Defa3, Defa17, Kbtbd4, Pnrc2, Atg16l2, Atg14, Cpxm1, Psg17, Cert1, Vim, Mcf2, Nus1, Or52i2, Fbxw24, Ca10, Jtb, Nexn, Hspg2, Or51a42, Poc5,
Mc4r, Arv1, Adh5, Vmn1r125, Fbxl21, Taar4, Or4a77, Taar8a, Or4a68, Ccdc54, Or4f61, Or1j4, Wnt2, Cacna1a, Or5al6, Cep170, Cped1, Neu2, Zcchc2, Mbp, Tlcd3a, Ftdc2, Sphk1, Ppif, Wbp11,
Ahrr, Fam47e, Aven, Or13d1, Mcts2, Tmem14a, Eif6, Imp4, Slc41a3, Mn1, Rpl31-ps12, Egflam, Taf15, Ccl21a, Hpse, Arhgef39, Grik2, Ip6k1, Or2f2, Tcf4, Or4a69, Scamp4, Ankrd12, Fmr1, Cryba4,
Manf, Ifi205, Ca6, Pik3r1, Sh3d19, Afmid, Slc25a1, Ccdc69, Calml3, Scart1, Eloc, Ftsj1, Rgmb, Ndufa2, St7l, Or1j14, Kif24, Or7e174, Rabgap1l, Or13c7c, Mat2a, Kiss1r, Pcsk9, Cntrob, Exosc10,
Dlgap1, Casc3, Cyp2s1, Czib, Mastl, Akr1e1, Fyb2, S100b, Slc18a1, Itga6, Opn1sw, Tdrd1, Hbb-b1, Dock4, Cdk2ap2, Med24, Tmem221, Gins2, Cct4, Csnk1a1, Ubl4a, Stk32a, Klrc3, Chadl, Ccdc24,
Oxsr1, Cyp26b1, Gabra6, Rbm42, Mptx1, Prl, Or5w13, Plin2, Abcb1b, Tst, Dnajb13, Frg1, Kcnab1, Phf14, Lmbr1, Bhlha9, Prmt7, Chpf2, Crot, Mtap, Pced1a, Vmn2r102, Gabarapl2, Pitpnm3, Pgbd1,
Pou2af2, Lilrb4a, Defa20, Defa2, Ap2b1, Ptafr, Dpysl5, Zfp352, Zc3h13, Or5d37, Btbd8, Phyhd1, Exosc8, Hopx, Ahi1, Ndst2, Map3k19, Zfp644, Or10d1, Vsir, Rasl12, Zfp92, Dcaf12l1, Or52r1, Thrsp,
Fam107a, Sema5a, Abca2, Lrrtm3, Ankra2, Pam, Brpf1, Ap3d1, Or10a48, Map7d3, Slc38a10, Ceacam15, Vmn1r59, Acat2, Ddit4l, Stx4a, Cyp2g1, Hoxa6, Htr3b, Ms4a7, Plcb1, Igtp, 42064, Nbr1, Nrxn3,
Gfral, Pira7, Pira4, Pira11, Pira1, Appl1, Polr2j, Or5w15, Armc1, Or51e1, Ccdc181, Xylt2, Tafazzin, Or52r1c, Or2d36, Mroh1, Dnajc22, Mob3a, Cpeb3, Mknk2, Hoxd3, Ttc34, Snrnp70, Tpm4, Ccdc117,
Ift88, Or7c19, Pms2, Etv1, Tle6, Lpar4, Prdm2, Fbxo10, Fxyd5, Copz2, Trdmt1, Amfr, Leprotl1, 2010109A12Rik, Tead4, Cd82, Marveld2, Osbpl11, Sned1, Or2aj4, Timm17b, Mt1, Olfr908, Trp53, Tas1r2,
Mafk, Zfp935, Plscr1l1, Prom2, Nfe2l2, Wdr46, Adamts9, Slc27a1, Ttc13, Fam50b, Slc39a10, Pid1, Apol9b, Pax8, B3galnt2, Nt5dc1, Or12k8, Eddm3b, Dcaf8l, Vmn1r42, Krtap4-9, Mtpap, Scgb2b20, Or2z9, Chmp1a,
Esr1, Ggct, Ephb4, Itch, Ctnna3, Tyw3, Kmt2d, Spem1, Crip1, E2f6, Or4d5, Snapc4, Slc68a1, Dip2a, Cep97, Trpm3, Akip1, Txlnb, Ralgps2, Pstpip2, Fbxw11, Zfp503, Lpar6, Flt3l, Best2,
Lmbrd2, Treh, Dnah7b, Pramel6, Rassf6, Il36a, Lrp10, Slit2, Rnf24, Erlin2, Med16, Zfp963, Sdsl, Pglyrp1, Cav2, Mmp23, Akap10, Mid2, Dusp22, Hif3a, Nsun5, Susd1, Ehd1, Rab29, Cep83,
Ifng, Or1f19, A2m, Sarnp, Cdsn, Hprt1, Nsdhl, Zfp87, Ccdc127, Esp31, Wfikkn1, Ppp1r35, Med14, Vmn1r86, Chst2, Slc13a1, Ifi27l2b, Ocel1, Rasal1, Or5p67, Tet2, Ilf2, Zc3hc1, C2cd2l, Kcnip2,
Skic2, Ppp1cc, Commd7, Or5p73, Lyg1, Csmd2, Dram2, Krtap3-1, Dpp8, Lrrc26, Dlgap3, Elovl7, Cypt3, Zfp105, Pramel3a, Stk32b, Ankrd54, Zfp85, Ctsq, Prelid2, Vmn1r200, Rexo1, Kcne1, Shroom2, Ccdc3,
Rgs2, Spice1, Lrrc63, Prodh, Cldn34c4, Or55b4, Mettl16, Aamp, Cpxcr1, Tmem19, Klhl3, Or2h1b, Mthfd1l, Asb10, Stpg1, Mal, 1700012B07Rik, Mybpc3, Rnase2b, Ly6k, Eppk1, Myo7b, Hadh, Mtrf1, 5031410I06Rik,
Med21, Cabp5, Rab7, Vmn1r3, Snurf, Lmbrd1, Scn3b, 1700001O22Rik, Or8k18, Ndufaf2, Vmn2r86, Ephx3, Zfp763, Rhox6, Akr1c6, Seh1l, Or2y15, Zfp42, Vsx2, Zbtb32, Hyal3, Kcnmb2, Plekha6, Or52a33, Trim80,
Or2aa1, Elavl4, Stradb, Tln1, Copz1, Rxrg, Tdp1, Or5al7, Apc2, Edn2, Kmt2e, Pink1, Anxa6, Cpsf3, Nelfe, Rdm1, Vmn2r23, Nudt16l1, Vwa3a, Gabrg3, Tsacc, Cuzd1, Ptprg, Mbtd1, Rpsa,
Hif1a, Adora2b, Zranb1, Kncn, Ermp1, Ccdc92, Elf4, Klra22, Klra15, Or51a43, Or2r3, Or10k2, Cd177, Psma2, Gtf2h4, Cyp2c68, Gdi2, Mob1a, Nosip, Cux2, Defa39, Slc28a3, Zfp1008, Armc9, Pacsin2,
Slc10a4, Tbk1, B3galt4, Aimp1, 4930486L24Rik, Polr3d, Rp2, Dzip1, Ythdf1, Rcn3, Ppan, Spag11a, Sod2, Lin37, Erp44, Csmd2os, Adamts1, Rgs12, Slc5a5, Sall4, Znhit2, Nhlh2, Pcx, Iqck, Fsbp,
Pald1, Speg, H2al1m, Scgb1b20, Pmvk, Setd3, Btbd17, Or6d14, Pik3c3, Lysmd4, Or2y16, Ppara, Pnma1, Hivep2, Enpp1, Rdh19, Vmn1r78, Spata9, Dnttip2, Scai, Or6c35, Hecw1, Or52ab2, Rpl22, Usp51,
Pmepa1, Tcf12, Wfdc16, Wipi2, Il17d, Pbx2, Rgl2, Card6, Inha, Pnkp, Glyr1, Vmn1r195, Tmem45a, Lgals1, Ncf1, Siglecf, Gab3, Ghitm, Vps26c, Sypl1, Traf3ip3, Stra6, Atg9a, Naprt, Il13ra1,
Rab13, Pten, Skint9, Ass1, Gclm, Tecta, Zfp599, Frey1, Xpo1, Srms, Parl, Peak1, Or13a22, Clip1, Psme1, Gpr141, Mad2l2, Eif2b4, Smim5, H3c11, Ccdc32, Mpzl2, Sap30, Ccdc163, Or10ak8,
Ubxn10, Mex3c, Arl4c, Or4a78, Rassf3, Lingo3, Rorb, Mindy1, Git2, Sdc3, Fnd3c2, Trim44, Vmn1r20, Selenom, Rtp2, Ivd, Prps1, Prox2, Dmrt1, Tmem145, Dennd3, Kcng3, Wdr36, She, Tmem43,
Ccdc121, Ints4, Ctnnd1, Ift74, Hspb1, Nop10, Cabp2, Pira6, Dmrt3, Dhcr24, Zfp653, Rab2b, Pnkd, Mgat4a, Ano9, Lin7a, Rpf2, Vmn1r44, Or52p2, Samd4b, Mrpl2, Vma22, Ccdc178, Cyp4a10, Cacng4,
Or51q1, Myl12b, Cfap70, Pex12, Pip5k1b, Ncs1, Nrbf2, Rhox1, Polr2l, Fbf1, Zfyve16, Vmn1r119, Liph, D930020B18Rik, Igsf6, Prss28, Vmn1r222, Or4c12b, Or5h22, Atg7, Atp6v0e2, Calcoco2, Trim62, Rps15a, Nfkbib,
Zfp868, Samm50, Cnot3, Uqcr10, Kcnip4, Slc30a4, Rps27l, Lpcat2, Prtn3, Or2t6, Fam114a1, Vwc2, Mgat5, Inpp5f, Rab22a, Ugt2a3, Gps2, Hdac7, Amigo2, Fbxl18, Uri1, Prex2, Slc16a5, Ppa1, Cnpy1,
Lcor, Akt2, Serpini1, Klra1, Sik3, Elp2, Or2z2, Plp2, Dars1, Sntg1, Rfesd, Alg11, Ino80e, Tas2r114, Adam1a, Irf3, Pik3r4, Fbxl12, Mrgprb3, Rbfox3, Ifnar2, Polr2i, Pde12, Stat2, Vmn1r76,
Hsd17b2, Fam151a, Gsto2, Ankrd22, Zhx3, Spcs3, Eloa, Oit3, Ccdc177, 4930564C03Rik, Nrn1, Snrnp25, Zfp804b, Ccdc60, Ripk1, Slc16a4, Firrm, Bach1, Slc30a8, Ccdc17, Cep162, Twf2, Syt2, Wdcp, Shc1,
Bbs7, Semp2l2a, V1ra8, Plekha4, Tnn, Eea1, Fos, Dmrtb1, Hs6st1, Rb1cc1, Cnmd, Lrrtm1, Slc49a3, Lef1, Tlcd5, Cul3, Aard, Rab3il1, Vps26b, Dnah1, Psmd3, Rassf4, Rsf1, Atg3, Cd300lg,
Grik4, Ska1, Or8g35, Cnr1, Trpt1, St8sia5, Pramel13, Plvap, Fam91a1, Nfkbid, Tmem179, Rnf112, Lum, Mtfmt, Cripto, Mroh8, Utp23, Vmn1r234, Map7, Pdgfa, Ppp1r3a, Slc44a1, Hyal1, Krtap9-5, Pcdhb17,
Tbc1d5, 4930567H17Rik, Fkbp1b, Mctp1, Mmp2, Dennd6a, 1700010D01Rik, Mapk14, Tcf23, Ldlrad3, Tnik, Slc67a2, Zdhhc9, Or9i14, Nipal3, Itprid2, Popdc3, Dgat1, Rps6, Cetn2, Rab1b, Cracd, Slc35d1, Nr0b1, Grm1,
Zup1, Pla1a, Ebf3, Ssr3, Dnajc12, Usp9x, Rgs11, Mau2, Yy2, Med4, Dync2h1, Zfp677, Tlcd1, Meox1, Nipsnap3b, Spink12, Zbtb42, Atp6ap2, Plscr1, Arhgap39, Scn7a, Cntn6, Gga3, Ptp4a2, Cplx3,
Abcb7, Morc2b, Fbxo32, S100z, Spink4, Adam29, Max, Kitl, Vps37a, Maged1, Hars1, Gnb1l, Inpp5k, Tsc2, Znhit6, Rcsd1, Or6c206, Adra1b, Gnl3l, Abcf2, Pou4f2, Adam4, Cltrn, A1cf, Irgc,
Letm1, Tas2r102, Rapgefl1, Sil1, Or4c126, Mmp28, Otos, Tnfaip1, Zfp938, Lrrc1, Cyp4f37, Or5p79, Twf1, Inhca, Idh3g, Nectin3, Asb16, Il17rb, Rab19, Col11a2, Rangap1, Usp20, Cep72, Or6c5, Or7a37,
Cox6b1, Zmat1, Nr4a1, Gucd1, Mllt1, Slc5a9, Pmp22, Krtap5-4, Alx4, Plekhm2, Ppcdc, 4921539E11Rik, Aqr, Nsd3, Kifc2, Naa15, Il31ra, Itgb2, Mmd, Chic1, Spmip3, Xkr6, Nr2f2, Rnf146, Fcmr,
Rps8, Gli3, Garem2, Vwa2, Uros, Zfyve1, Sprr1a, Helq, Armh3, Cldn17, Numb, Acbd6, Zfp827, Nipbl, Ckap2l, Pex3, Ptchd4, Tns1, Vmn1r65, Lgals12, Psmb6, Ap3m2, Ogfod1, Sult3a1, Cox19,
Lsm12, Acsbg3, Atp1a3, Ppp1r1b, Mapk9, Abca16, Fzd4, Ttc28, Rabggta, Pcbp1, Or4f7, Get4, Coq9, F2rl2, Slc39a6, Msh6, Mnmip1, Cfap161, Parp10, Adra2c, Tsga10, Psma5, Naaladl1, Sphk2, Mms22l,
Pdc, Or7g34, Emc6, Mpg, Hk1, Hdac4, Nuf2, Lhcgr, Acp4, Nadk, Yipf3, Piwil2, Mtmr10, Ogfrl1, Dazap1, Acnat2, Vps11, Lmbr1l, Or14c39, Prm1, Klk1b24, Synpr, Prg2, Spryd3, Ostc,
Sgcz, Or10aa3, St6galnac4, Themis, Abca1, Mrgpra2a, Cdc40, Itm2b, Mroh6, Zcchc14, Tas2r108, Ccar1, Azi2, Cd300ld3, Tmc7, Snf8, Tent4b, Mrnip, Cct2, Cdc27, Or5p57, Rab35, Cdc50b, Hmgb4, Iglon5,
Or4f52, Cplane2, Relt, Tm2d3, Or4p21, Lrrc46, Rc3h1, Fads6, Nup43, Sim1, Zfp119a, Nf2, Nlrx1, Vps41, Paqr3, Ube2dnl2, Krtap4-16, Usp43, Polr3g, Ttc7b, Lrrc51, Slc25a18, Mix23, Dmrtc1a, Exoc8,
Aldh1a7, Fkbp14, Rps6ka4, Npc2, Maea, Or5j3, Ost4, Txlng, Vps16, Foxs1, Ap1g1, Dpf2, Mpv17l2, Lhx2, Gas2l3, Or1q1, Smarcad1, Gpr62, Pkib, Atp2b4, Ldb1, Clpsl2, Prss58, Uqcrq, Mbd5,
Lypd3, Oscar, Mixl1, 4933402N03Rik, Slc20a1, Shc3, Lrrc4, Taf7l2, Ccdc85c, Trim32, Or5be3, Aadac, Clcn4, Supt3, Sik2, Nfkbiz, Tamalin, Cdkl3, Nxt2, Slc25a5, Fsd2, Smc5, Amn1, Rab32, Scgb1b19,
Aadacl2fm1, Or1e25, Trim30d, Mex3d, Zswim6, Nup107, Kmt5b, Tmprss11b, Trim30b, Reg3d, Cmip, Mfn1, Cldn2, Or4f57, Or51i1, Gpr20, Urod, Fndc8, Dnm1l, Gpr132, Nxf1, Ubd, Gucy1a1, Calr3, Rgs17,
Ca3, Zscan18, Cyp3a16, Tax1bp1, Jak1, Chuk, Prss16, Zfyve27, Ube2l3, Eif2s1, Scgb1b3, Actg1, Col6a5, Fgf21, Taok2, Dedd, Trappc11, Mrrf, Spout1, Klhl9, Prr13, Fam168a, Hnrnpm, Eps8l1, Nnat,
Olig2, Sp1, Rad23a, Mrps26, Irs2, Foxi1, Ms4a4b, Slc25a46, Cyp27b1, 4921509C19Rik, Med26, Ociad2, Lyrm4, Cngb3, Tbl2, Mkrn1, Clcn3, Tmem54, Timm10b, Or2a57, Mnx1, Cetn1, Kcnb2, Cibar2, Vma21,
Baz2a, Sbno2, Aifm2, Or10ad1c, Tmprss11c, F13b, Csdc2, Ing1, Vps39, Prkcsh, Tnk2, Ptgs1, Pgm3, Or8g20, Etv2, Fbxo16, Rock2, Elf3, Zfp691, Rnaseh2c, Phf6, Fndc5, Far1, Edrf1, Slc9d1,
Arhgap4, Fam220a, Actr2, Psmb5, Bsg, Or7a39, Nek6, Psg16, Perm1, Hspb6, Nudt16l2, Kif3b, Ruvbl1, Atp8b3, Mlh1, Wdr76, Zxdb, Eef1akmt3, Rpgr, Tpte, Rps4x, Pi15, Cd24a, Crb2, Fance,
Timm10, Itfg2, Chac1, Tubb3, Map3k7, Gls, Spryd4, Fam243, Tpst1, Clec2g, Krtap4-8, Ubqln5, Ttll8, Tomm7, Vps33a, Tspan33, Ei24, Tsc1, Med15, Qprt, Rpl37a, Wiz, Pias4, Or5p62, Gpr4,
Bhlhe41, Zfp369, Pole2, Mmachc, Atg12, Rbm10, Chchd7, Atp5if1, Atg10

Screen: Regulators of mitophagy in C2C12, CCCP 13.0 µM
The authors used  altered fluorescence of matrix-targeted mKeima from 440 to 586 as it encounters the low pH environment of the lysosome as a marker for mitophagy
Cells: C2C12 (myoblast cell line)
Setup: Drug Exposure, 10 Days, CCCP 13.0 µM
Phenotype: protein/peptide distribution
